Organism: Homo sapiens
Source: ChEA3 benchmark signatures
Content: genes that go down after a single transcription factor is knocked out, knocked down or overexpressed (GEO study)

Genes (359):
ACSL1, ACVR1, ADAMTS1, ADM, AFAP1, AGA, AGO2, AJAP1, AKAP12, ANGPTL4, APOBEC3A, APOBEC3B, ARHGAP26, ARL5B, ASS1, ATF1, ATL1, B3GNT2, B4GALT5, BACH2, BCAR3, BCL2A1, BDNF, BEND3, BMP2,
BNC1, BNIP3L, BTG1, CA2, CAPRIN2, CCDC80, CCL20, CCN1, CCN2, CCNA1, CD200, CD24, CD274, CD55, CD83, CDC42EP2, CDK17, CDKN1C, CELSR2, CEMIP, CEMIP2, CHMP1B, CHST15, CHST2, CHSY1,
CLCF1, CLDN1, CLIC3, CLIP2, CLMP, CMPK2, COL5A2, CREB5, CRY1, CSRP1, CTHRC1, CUX2, CXCL1, CXCL14, CXCL2, CXCL3, CXCL8, CXXC5, CYP20A1, CYP24A1, DAW1, DDX5, DDX60, DKK1, DSC3,
DTX4, DUSP1, DUSP4, DUSP5, EDN1, EGR3, EHD1, EIF5A2, ELL2, ELOVL4, ELOVL7, EMP1, EPHA2, EPPK1, EPSTI1, EREG, ERRFI1, ETS1, EVA1C, EXT1, F2RL1, FAM107B, FAM110C, FAM13B, FAM167A,
FAM47E, FAS, FBLN5, FERMT2, FHL2, FLVCR1, FNBP1L, FOS, FOSL1, FOXC1, FOXD1, FOXQ1, FST, FZD7, FZD8, G0S2, GBP1, GCH1, GEM, GFPT2, GJB6, GLIPR1, GPAT3, GPR137B, GPR157,
GPRC5A, GRAMD2B, GREM1, HAS2, HAS3, HBEGF, HIVEP1, HOMER1, HPCAL1, HS3ST1, HS3ST2, HS3ST3A1, HSPB1, IDI1, IFFO2, IGFBP3, IGFL1, IKZF2, IL11, IL1B, IL1R1, IL24, IL36G, IL6, IMPA2,
INAFM2, INHBA, INSIG1, ITGA2, ITPRIP, JARID2, JAZF1, KBTBD11, KBTBD8, KCNJ15, KDM2B, KDM7A, KLF5, KLHL21, KLHL42, KRT15, KRT34, KRT80, KRTAP2-3, LBH, LFNG, LGALSL, LIF, LIPG, LRRC8E,
LYN, LYPD3, LYSMD2, MAFF, MALT1, MAMLD1, MAP2K3, MAP3K21, MAP3K7CL, MAT2A, MATN2, MBNL1-AS1, METRNL, MFHAS1, MFSD6, MICU3, MIR100HG, MIR22HG, MLPH, MMP3, MNT, MPP3, MPZL2, MXRA5, MYADM,
MYO1E, NABP1, NAMPT, NCR3LG1, NDRG1, NECTIN3, NET1, NFKB1, NHS, NIP7, NPTX1, NPTX2, NR4A2, NT5E, NTN4, NUDT11, NUPR1, ODC1, OLFML2A, OLR1, OXSR1, PALLD, PALM2AKAP2, PANX1, PBDC1,
PCDH7, PDIK1L, PDLIM5, PER2, PFKFB3, PGBD5, PHLDA1, PIR, PLAT, PLAUR, PLD6, PLEKHA7, PLOD2, PLPP4, PNMA1, POLR1G, POP1, PPARD, PPIF, PPL, PPP1R14C, PPP1R3C, PPP2R2B, PROS1, PRSS12,
PTGS2, PTHLH, PTP4A1, PTX3, RAB11FIP1, RAB40B, RAI14, RAP1GAP2, RAPH1, RASA2, RASD1, RASSF3, RBM12, RBM24, RBMS1, RGCC, RGMB, RGS2, RIMKLB, RNF125, RNF2, RPIA, SAMD8, SCG5, SDC4,
SEMA4B, SERPINB2, SERPINB7, SERPINE1, SERTAD2, SGCE, SGK1, SGMS2, SH2B3, SHISA2, SLC20A1, SLC20A2, SLC25A33, SLC35E4, SLC35G2, SLC7A11, SMIM15, SNHG17, SNX30, SNX9, SOX7, SOX9, SP6, SPAG1, SPATA18,
SPATA2L, SPHK1, SPRY2, SRXN1, ST3GAL1, ST3GAL5, ST6GALNAC2, STARD4, STK17A, STX11, STX12, TAF5L, TENM2, TESK1, TET3, TGFA, TGFB2, THBD, TINF2, TM4SF1, TMCC3, TMEM158, TMEM200A, TMEM41B, TNFAIP3,
TNFRSF21, TNS1, TOX2, TP53INP2, TPST2, TRIM22, TSHZ3, TUBA1A, TUBB2A, TWIST2, UBL3, UGT1A10, UGT1A8, ULBP2, URB2, USP53, VCL, VEGFA, VGLL3, WLS, WTIP, WWTR1, XG, XPR1, YPEL5,
ZBTB2, ZBTB24, ZDHHC11, ZFP69, ZFYVE21, ZNF468, ZNRF2, ZNRF3, ZYX

Experiment: ZNF207 OE HUMAN GSE9951 CREEDSID GENE 1581 DOWN
